# BRD-K32010074_mw-A1-14 BRD-K32010074_A375_6.0_h_10.0_um

Organism: Homo sapiens
Source: Harmonizome dataset LINCS L1000 CMAP Signatures of Differentially Expressed Genes for Small Molecules
Set type: small molecule perturbation
Association: gene-small molecule associations by differential expression of gene following small molecule perturbation
Measurement: gene expression by L1000 assay

Increased expression (32):
KCNK1 TXNRD1 MFAP2 CXADR 1060P11.3 AZGP1 SFRP4 TFF3 BMP6 PTPRE SLC7A11 SPOCK1 PDGFA SCG5 RBMS1 CTSZ EIF5 ARAP2 CA2 MT1M DST HMOX1 PBX3 CHI3L1 PRG2
THBS1 MMP3 FHL2 FN1 SFN PSME4 XIST

Decreased expression (28):
- HLA-DQB1 (major histocompatibility complex, class II, DQ beta 1)
- JCHAIN (joining chain of multimeric IgA and IgM)
- RPS4Y1 (ribosomal protein S4 Y-linked 1)
- ATP6V1D (ATPase H+ transporting V1 subunit D)
- HLA-DQA1 (major histocompatibility complex, class II, DQ alpha 1)
- SLC16A7 (solute carrier family 16 member 7)
- SPARC (secreted protein acidic and cysteine rich)
- SUCLG2 (succinate-CoA ligase GDP-forming subunit beta)
- TNFRSF21 (TNF receptor superfamily member 21)
- IGL (immunoglobulin lambda locus)
- ERBB3 (erb-b2 receptor tyrosine kinase 3)
- PSMB9 (proteasome 20S subunit beta 9)
- PSMB8 (proteasome 20S subunit beta 8)
- PRPF4 (pre-mRNA splicing tri-snRNP complex factor PRPF4)
- CITED2 (Cbp/p300 interacting transactivator with ED-rich tail 2)
- VPS28 (VPS28 subunit of ESCRT-I)
- LGALS3BP (galectin 3 binding protein)
- MAGEA3 (MAGE family member A3)
- PLK1 (polo like kinase 1)
- MAGEA6 (MAGE family member A6)
- GUSBP11 (GUSB pseudogene 11)
- CD200 (CD200 molecule)
- BTN3A3 (butyrophilin subfamily 3 member A3)
- NRN1 (neuritin 1)
- KDM5D (lysine demethylase 5D)
- PSPH (phosphoserine phosphatase)
- BTN3A2 (butyrophilin subfamily 3 member A2)
- ENC1 (ectodermal-neural cortex 1)
